Set: CHRM5
Species: Homo sapiens
Database: Harmonizome dataset LINCS L1000 CMAP CRISPR Knockout Consensus Signatures
Description: cholinergic receptor, muscarinic 5. The muscarinic cholinergic receptors belong to a larger family of G protein-coupled receptors. The functional diversity of these receptors is defined by the binding of acetylcholine and includes cellular responses such as adenylate cyclase inhibition, phosphoinositide degeneration, and potassium channel mediation. Muscarinic receptors influence many effects of acetylcholine in the central and peripheral nervous system. The clinical implications of this receptor are unknown; however, stimulation of this receptor is known to increase cyclic AMP levels. [provided by RefSeq, Jul 2008] (NCBI Entrez Gene Database, 1133)
Link: https://ncbi.nlm.nih.gov/gene/1133
Set type: gene perturbation
Association: gene-gene associations by differential expression of gene A following perturbation of gene B
Measurement: gene expression by L1000 assay

Increased expression (250):
CHAC1, MME, CEMIP, IFI27, DOK5, XIC, SCGB2A1, RCAN1, ISG15, MYBPC1, DKK1, MAL, SLC2A5, SPINK1, GABRP, SRPX2, SRC, PELI1, MX2, DMAC2L, THBS2, TP53I3, IFIT1, AK4, RNASET2,
IFIT3, PITX3, KRT81, PEG3, OLFML3, OAS2, BHLHE41, EVI2A, CRK, PLIN3, EIF5, RAB11FIP1, ACTA2, VAMP8, HOMER1, MX1, THBS1, OXTR, CD59, F3, AREG, SPRR3, ATP5F1C, TPBG, SERPINA1,
GRAMD2B, PLP1, ABCG2, TFRC, BTF3P11, ISG20, MRPL18, CLTB, MRPL19, FABP5, HNMT, FDX1, COL10A1, KLK8, FABP7, PHLDA1, TMEM14A, KLF6, GBP2, OPHN1, DDX11, LGALS4, HSPA2, HSPD1, KLK10,
PLLP, KLK6, MBOAT7, MRPS28, DSG3, ID3, SOD1, ELF3, HSPA8, GYPC, ANXA1, TFF1, LRRN3, ADH5, EYA2, JPT1, RTP4, CYP4B1, DHRS3, DAXX, FXYD3, SCGB2A2, MMP19, POLR2D, MDK,
YIPF5, EPS8L1, TRIM22, PPA1, TSPAN3, TRAF3IP2, BTG3, ID2, GLIPR1, AZIN1, F2RL1, ELL2, TM4SF1, CLDN10, RGS4, PTPRE, EIF5A, PIGP, GPR137B, CLDN8, MUC16, BCAT1, GMFB, SERPINA5, HEPH,
GPX2, AK5, CLCA4, RUNX1, IL1R1, NDC1, LMCD1, NLRP2, LY96, PRDX6, PPBP, TXN, PLPPR4, EGR2, SLC16A1, PSMC3, AOC1, DHRS9, PDE4B, MRPS16, CREB3L1, RBMS1, ANXA2P2, TNFAIP6, HAPLN1,
CIAO2B, CFAP20, UBE2B, EDN3, PMP2, DHRS2, FGF1, IL1R2, ADAM12, LAGE3, CGRRF1, ICAM3, ATG3, ZNF706, HSBP1, S100A10, MYO1C, MAFF, RNF39, CD200, DEFB1, NT5E, PEX2, FGFR1, ZFP36L2,
KRT15, ANXA9, PSG5, BAMBI, AP1S2, SLC1A1, EFNB3, CALB1, FMO5, S100A7, GMPR, RMND1, TANK, SELL, EPS8L3, IL10RB, CA2, ESR1, SLC5A6, TAGLN2, NQO1, ERAP2, SLC2A3, NDUFB5, SMAGP,
SOX10, BAALC, GREB1, ETFB, UBE2H, C1QTNF3, LEPROT, IFI16, UBE2E3, HTRA1, LGALS3, STON1, INHBB, RPP38, SLC67A1, GRB7, BTK, NDUFV2, RAB25, HFE, SDC2, ID4, CLIC5, BLVRB, CLDN7,
CFAP298, ZMAT3, GATM, RAP1B, CFI, ARL14, BCL2A1, PSAT1, IL15, ATP10B, XRCC4, OAS1, B3GNT2, GABARAPL2, TMEM59, EMP1, BMP7, SELENOT, LY6D, MAP1LC3B, CSTB, POLR2K, LHFPL2, ADGRE1, CHMP1B

Decreased expression (249):
GNAS LTF RPS4Y1 ARHGAP29 CXCL9 KANK2 REEP1 GPX3 MAP7 HMGCS1 CCL19 TPSAB1 CXCL1 INPP5A CHKB DEGS1 GNA11 RAPSN PCP4 SKIC2 LIMCH1 COL6A2 FASN S100A8 MYH11
MMP9 MAOA ADARB1 IGFBP5 SFRP1 MMP1 SVIL RERE SLIT2 SETBP1 NXN KAZN MXRA7 CROCCP2 MGP DPT DCLK1 OLFM4 PLCB3 ADGRF5 LRP5 CPB1 COCH DGKD DES
DVL1 PDGFC TMSB15A TBC1D16 CD320 MFAP4 ITGA7 UBR4 G6PD TSPAN12 NBPF10 SPARCL1 ADCY9 NIBAN1 NAV2 NUAK1 RGS5 SOBP SRRM2 CST7 NBL1 S100A4 LTBP2 INTS1 ABCB6
CXCL2 COL4A5 NFIB PRKCZ KCNK3 PDE10A CFB PEG10 JCHAIN GATA2 SMTN NVL CCL21 ZZEF1 BCHE DDAH1 DGKZ RAD23B PIEZO1 AKR1B1 AOC3 G0S2 TGFB1 TGFB1I1 CYFIP2
DNAJA3 EHMT2 CDK11A RBL2 JAG1 ABHD17A RNF167 PDPK1 MAZ FAM13A WWC3 ABCA2 EPHX1 CCND2 PROM1 PFN2 H2AZ2 MTARC1 CNPY3 APMAP TARDBP C7 HAUS3 STAB1 PIK3R1
PDLIM3 CXCL13 NFIC COL4A3 ZFP36L1 TRRAP ATG4B ACSL1 MEIS2 NACC2 PLN SLC3A1 FADS1 HSPB8 DENND4B SEC16A NBEA SH3BGRL PAX6 ASPN NR2F2 CCL5 TNS1 DACH1 SRRM1
CRISP3 SYNE1 CTBP1 ZCCHC14 AKT1 PKD1 STK26 AMPD3 ADD1 TSPAN7 RXRA PTGS2 LAMA5 RACGAP1 SOX11 GOLM1 DUS1L FBLN1 NELFB CXCL14 TIMP3 NPY MS4A3 TRIO NUCB1
CLU DGS2 AKR1C1 LIPG NUMA1 SPEN FSTL1 RRM2 FLNA CDC25B TLE1 OS9 DEAF1 GNG11 LRFN4 PILRB TLE2 PPP1R1A MAP3K4 RBCK1 TACC2 P4HB GZMK RCAN2 MET
FBXO21 POMZP3 ANKS1A NSD2 RRBP1 GRB14 IDO1 NSDHL PTP4A3 FEN1 ADAMDEC1 DNMT1 MICALL1 ASAP2 ACACB MTCL1 ABL1 PRRC2A MPHOSPH9 SERPINE2 SAFB2 GRIA2 HDAC4 TACC3 COL4A6
TNFRSF25 MICU2 TBC1D4 PYGL EML3 HIRA CLEC3B PAXIP1 CEACAM8 BRD4 NEO1 TGM2 CD46 CACNA2D2 SLC38A10 GSDME GNB1 CEACAM6 MEST VWF NKG7 LGR4 EFHD2 RNASE3
